Gene list: CA-66-YB17_0.01uM
Species: Homo sapiens
Database: Harmonizome dataset NIBR DRUG-seq U2OS MoA Box Gene Expression Profiles
Description: Dose=0.01uM, Flecainide, Nav1.5 (Cardiac/SkMII) Sodium Channel Blockers targeting SCN5A (Novartis, 3356)
Link: https://pubchem.ncbi.nlm.nih.gov/compound/3356
Set type: drug perturbation
Association: gene-drug perturbation associations by differential expression of gene following drug perturbation
Measurement: gene expression by RNA-seq

Increased expression (2):
RPLP2 RPS21
